Organism: Homo sapiens
Source: Enrichr library LINCS L1000 Chem Pert
Set type: genes differentially expressed after treatment with a drug or compound
Resource: https://clue.io/

Up-regulated or higher (84):
- ABHD4 (abhydrolase domain containing 4, N-acyl phospholipase B)
- AIF1 (allograft inflammatory factor 1)
- ANKRD10 (ankyrin repeat domain 10)
- ANKRD12 (ankyrin repeat domain 12)
- APOLD1 (apolipoprotein L domain containing 1)
- BAZ2B (bromodomain adjacent to zinc finger domain 2B)
- BCL6 (BCL6 transcription repressor)
- CA11 (carbonic anhydrase 11 (inactive))
- CDK19 (cyclin dependent kinase 19)
- CDKN1B (cyclin dependent kinase inhibitor 1B)
- CDKN1C (cyclin dependent kinase inhibitor 1C)
- CEBPD (CCAAT enhancer binding protein delta)
- CHGB (chromogranin B)
- COL4A5 (collagen type IV alpha 5 chain)
- CPB1 (carboxypeptidase B1)
- CREBL2 (cAMP responsive element binding protein like 2)
- CRIP1 (cysteine rich protein 1)
- CSF1R (colony stimulating factor 1 receptor)
- CYTIP (cytohesin 1 interacting protein)
- DACH1 (dachshund family transcription factor 1)
- ELF3 (E74 like ETS transcription factor 3)
- ENPP2 (ectonucleotide pyrophosphatase/phosphodiesterase 2)
- EPHX1 (epoxide hydrolase 1)
- ERBB4 (erb-b2 receptor tyrosine kinase 4)
- ESR1 (estrogen receptor 1)
- EVI2A (ecotropic viral integration site 2A)
- F13A1 (coagulation factor XIII A chain)
- FCGRT (Fc gamma receptor and transporter)
- FGFR2 (fibroblast growth factor receptor 2)
- FST (follistatin)
- GADD45B (growth arrest and DNA damage inducible beta)
- GLUL (glutamate-ammonia ligase)
- GOLGB1 (golgin B1)
- H2BC5 (H2B clustered histone 5)
- HBP1 (HMG-box transcription factor 1)
- HCLS1 (hematopoietic cell-specific Lyn substrate 1)
- HMOX1 (heme oxygenase 1)
- HOXA5 (homeobox A5)
- HSD17B11 (hydroxysteroid 17-beta dehydrogenase 11)
- IFITM1 (interferon induced transmembrane protein 1)
- INSR (insulin receptor)
- KCNJ2 (potassium inwardly rectifying channel subfamily J member 2)
- KLHDC2 (kelch domain containing 2)
- KLHL24 (kelch like family member 24)
- LDLRAD4 (low density lipoprotein receptor class A domain containing 4)
- LPAR1 (lysophosphatidic acid receptor 1)
- LTF (lactotransferrin)
- LXN (latexin)
- MAN1A1 (mannosidase alpha class 1A member 1)
- MAP7 (microtubule associated protein 7)
- MEIS2 (Meis homeobox 2)
- MSLN (mesothelin)
- MVP (major vault protein)
- NBR1 (NBR1 autophagy cargo receptor)
- NCOA2 (nuclear receptor coactivator 2)
- NOTCH3 (notch receptor 3)
- NR1H2 (nuclear receptor subfamily 1 group H member 2)
- NTS (neurotensin)
- NUPR1 (nuclear protein 1, transcriptional regulator)
- PDGFD (platelet derived growth factor D)
- PELI1 (pellino E3 ubiquitin protein ligase 1)
- PLPP2 (phospholipid phosphatase 2)
- RAB31 (RAB31, member RAS oncogene family)
- RARRES1 (retinoic acid receptor responder 1)
- RESF1 (retroelement silencing factor 1)
- RGS10 (regulator of G protein signaling 10)
- RNASE4 (ribonuclease A family member 4)
- RND3 (Rho family GTPase 3)
- RNMT (RNA guanine-7 methyltransferase)
- RTN2 (reticulon 2)
- SAMSN1 (SAM domain, SH3 domain and nuclear localization signals 1)
- SAT1 (spermidine/spermine N1-acetyltransferase 1)
- SELENOP (selenoprotein P)
- SEZ6L2 (seizure related 6 homolog like 2)
- SFRP4 (secreted frizzled related protein 4)
- SLC7A7 (solute carrier family 7 member 7)
- SYT1 (synaptotagmin 1)
- TMPRSS3 (transmembrane serine protease 3)
- TPD52L1 (TPD52 like 1)
- TRAPPC6A (trafficking protein particle complex subunit 6A)
- TRPS1 (transcriptional repressor GATA binding 1)
- TSC22D3 (TSC22 domain family member 3)
- VTCN1 (V-set domain containing T cell activation inhibitor 1)
- WIPI1 (WD repeat domain, phosphoinositide interacting 1)

Down-regulated or lower (98):
ACAT2, AK4, AKAP12, ANXA3, BNIP3, BZW2, CALR, CAPN2, CAV2, CDC25A, CDC6, CLIC3, CSRP1, CTPS1, CTSE, CYB5A, DCXR, DNAJA3, EIF5A, ENO1, FABP1, FABP4, FABP5, FASN, FHL1,
G0S2, GPI, GSTM3, HACD1, HHEX, HK2, HP, IFRD2, IGFBP5, IGHM, IGKC, IGKV1-5, IGL, IL1RN, IL32, IPO5, ISG15, KPNB1, KRT16, KRT17, KRT6A, KRT6B, LIPG, LRP8, MCAM,
MMP12, MRPL12, MSMO1, MYBL2, PCCB, PDIA4, PFKP, PHLDA2, PI3, PKIA, PNP, PPARG, PPIF, PPP1R3C, PRDX2, PRPS1, RANBP1, RRM2, S100A2, S100A7, S100A8, S100A9, SDC2, SDF2L1, SERPINB3,
SERPINB5, SFN, SKP2, SLC16A1, SLC43A3, SORD, SPINK5, SPRR1A, SPRR1B, SPRR2B, SRM, STAT1, TCL1A, TGFA, TLCD3A, TMEM97, TPM1, TSPAN8, TUBB2A, TUBG1, UAP1, WSB2, ZWINT

Gene set: LJP006 BT20 24H-QL-X-138-1.11
